Organism: Homo sapiens
Source: Enrichr library LINCS L1000 Chem Pert
Set type: genes differentially expressed after treatment with a drug or compound
Resource: https://clue.io/

Up-regulated or higher (176):
SLC22A1, ITGB3, APEH, CACNG4, PPARG, SLC14A2, ATP11B, SHB, AAGAB, INF2, EDA, TLCD3A, KIAA0753, FAM182B, POLR3F, BIRC2, DAB2, CLEC4A, DCAF10, RPL18, MAP2K2, ADCY2, JUN, ALG8, MIR9-1HG,
C5, SOS2, C1orf35, FFAR2, COL8A2, NOS3, WNT7A, DHX9, ARHGAP35, WSB2, ARID5A, CLDN7, CPD, DARS1, VCAN, C2CD5, PODXL, MAIP1, CREB1, GREM2, ARIH1, PPFIBP1, BTBD2, GDI2, NPHP4,
ADCYAP1, PTK2B, H2BC8, PSORS1C2, HDAC6, HCRTR2, CCL25, DNMT3L, FBXO9, MNAT1, PPP1R14B, NR2F6, GCAT, MVB12B, ETHE1, ASRGL1, ARHGAP28, FBXL12, CCL18, GBE1, RBM15B, EPOR, CAV2, HEMK1, FSCN1,
NPEPL1, NPC1, TRIM13, RFX1, MAP2K3, PODNL1, IKBKB, DRD2, NQO2, BRD2, GRIK1, CYP2W1, WIPI1, CROCC, AK2, ENTREP3, CA4, CYP51A1, PLXDC1, HDAC1, CPN2, NPRL3, CGREF1, ACTG1, ABI2,
AP3B1, PLXNA1, ADH5, HSD17B11, COPS8, CRH, GABRA3, PRKAG2, CCKBR, ITGA7, SOX11, PKP3, NCR3, CLDN15, ANP32A, REEP4, OXA1L, HLF, DENR, ARHGEF3, BTF3P11, PKLR, NFKBIB, PTMA, RPA1,
EZH2, STXBP2, DYNC1LI2, GRID2, ASMT, GATA3, CAPN10, EPHA3, PRX, GLP2R, CAV3, DYNC2LI1, CALM1, ASTE1, PAGR1, ALG12, SLC25A13, FUS, GTSE1, ITM2B, CEP76, EN1, BMP10, RREB1, NEU2,
CBLL1, COL1A1, ATP2C1, CHRNA9, CACNG5, GPR22, TBC1D31, KIF18B, LDLRAP1, EXD3, RARB, RPA2, EPN2, ERAP1, ATG5, GTF2H3, SLC5A6, PNLIPRP2, CCR9, CDH3, ALMS1, PMPCA, SNCA, PHKB, CFH,
ST3GAL6

Down-regulated or lower (59):
- ABHD2 (abhydrolase domain containing 2, acylglycerol lipase)
- ACADL (acyl-CoA dehydrogenase long chain)
- ACOT7 (acyl-CoA thioesterase 7)
- ADAM22 (ADAM metallopeptidase domain 22)
- AGGF1 (angiogenic factor with G-patch and FHA domains 1)
- AHNAK (AHNAK nucleoprotein)
- AJAP1 (adherens junctions associated protein 1)
- ALOX5 (arachidonate 5-lipoxygenase)
- AP1S1 (adaptor related protein complex 1 subunit sigma 1)
- ARL1 (ARF like GTPase 1)
- ATF7IP (activating transcription factor 7 interacting protein)
- ATG3 (autophagy related 3)
- BLK (BLK proto-oncogene, Src family tyrosine kinase)
- BTD (biotinidase)
- CALCB (calcitonin related polypeptide beta)
- CCND3 (cyclin D3)
- CCNF (cyclin F)
- CD24 (CD24 molecule)
- CETP (cholesteryl ester transfer protein)
- CLDN11 (claudin 11)
- CMAS (cytidine monophosphate N-acetylneuraminic acid synthetase)
- CNIH1 (cornichon family member 1)
- COL4A3 (collagen type IV alpha 3 chain)
- COPB2 (coat protein complex I subunit beta 2)
- COX7B (cytochrome c oxidase subunit 7B)
- CPD (carboxypeptidase D)
- CYLC1 (cylicin 1)
- DAG1 (dystroglycan 1)
- DDX27 (DEAD-box helicase 27)
- DMAC2 (distal membrane arm assembly component 2)
- DNPH1 (2'-deoxynucleoside 5'-phosphate N-hydrolase 1)
- DPY19L2P2 (DPY19L2 pseudogene 2)
- EED (embryonic ectoderm development)
- ESRRA (estrogen related receptor alpha)
- ETF1 (eukaryotic translation termination factor 1)
- EXOSC2 (exosome component 2)
- FAM13A (family with sequence similarity 13 member A)
- FGFR2 (fibroblast growth factor receptor 2)
- GCNT3 (glucosaminyl (N-acetyl) transferase 3, mucin type)
- GGTLC2 (gamma-glutamyltransferase light chain 2)
- GNAS (GNAS complex locus)
- HADHA (hydroxyacyl-CoA dehydrogenase trifunctional multienzyme complex subunit alpha)
- HROB (homologous recombination factor with OB-fold)
- HSPH1 (heat shock protein family H (Hsp110) member 1)
- IFRD2 (interferon related developmental regulator 2)
- IFT81 (intraflagellar transport 81)
- IGHM (immunoglobulin heavy constant mu)
- KIR3DL1 (killer cell immunoglobulin like receptor, three Ig domains and long cytoplasmic tail 1)
- KNOP1 (lysine rich nucleolar protein 1)
- MELK (maternal embryonic leucine zipper kinase)
- MPZL1 (myelin protein zero like 1)
- PIERCE1 (piercer of microtubule wall 1)
- RPN1 (ribophorin I)
- RXYLT1 (ribitol xylosyltransferase 1)
- SESN1 (sestrin 1)
- TEAD3 (TEA domain transcription factor 3)
- YRDC (yrdC N6-threonylcarbamoyltransferase domain containing)
- ZNF586 (zinc finger protein 586)
- ZNF862 (zinc finger protein 862)

Gene set: CPC006 A549 6H-temsirolimus [ci779]-10.0
